Set: CD81
Species: Homo sapiens
Database: Harmonizome dataset LINCS L1000 CMAP CRISPR Knockout Consensus Signatures
Description: CD81 molecule. The protein encoded by this gene is a member of the transmembrane 4 superfamily, also known as the tetraspanin family. Most of these members are cell-surface proteins that are characterized by the presence of four hydrophobic domains. The proteins mediate signal transduction events that play a role in the regulation of cell development, activation, growth and motility. This encoded protein is a cell surface glycoprotein that is known to complex with integrins. This protein appears to promote muscle cell fusion and support myotube maintenance. Also it may be involved in signal transduction. This gene is localized in the tumor-suppressor gene region and thus it is a candidate gene for malignancies. Two transcript variants encoding different isoforms have been found for this gene. [provided by RefSeq, Jul 2014] (NCBI Entrez Gene Database, 975)
Link: https://ncbi.nlm.nih.gov/gene/975
Set type: gene perturbation
Association: gene-gene associations by differential expression of gene A following perturbation of gene B
Measurement: gene expression by L1000 assay

Increased expression (249):
DNAJA3, CXCL10, JCHAIN, TPSAB1, IFI27, SERPINB2, CXCL13, RNF167, IFI44L, MSMB, CFB, SOD2, IFI6, IDO1, FN1, GJA1, PERP, AUTS2, GPX3, CXCL11, HSPB8, GPRC5A, ACP3, CD9, EREG,
RIN2, CNN3, ABCG1, PLK2, TACSTD2, HSPB1, TNFSF10, RNASE1, ADIRF, SCD, TARP, FIS1, CST7, PMP22, PTP4A1, STAM, ENPP4, TGM2, ALOX5AP, MAP7, VEGFA, CREB3L2, STK26, GCLC, COCH,
RGS1, ELOVL5, AKAP9, CXCL9, S100P, KRT14, KDM5A, EZR, PGGHG, TSC22D1, TPD52, LITAF, TUBB2A, YBX3, BPHL, CTSH, XCL1, PRKAR2B, SH3BGRL, CELSR1, FKBP11, PTK2B, H1-2, APOBEC3G, CPA3,
C1QA, GZMA, DNAJB9, CD46, KIF5B, ERBB3, TIMP3, NCDN, RND3, CITED2, SAT1, C1QB, CSRP2, CCL20, COL4A5, CLIC4, MX1, CDH1, GALNT1, TNS3, FXYD3, AZGP1, SLC14A1, H2BC5, S100A2,
MAF, RGCC, MN1, TTC17, KRT6A, NAMPT, ID1, PLIN2, IRF7, WSB1, SMURF2, IPO13, ALDH7A1, S100A9, RAPGEF2, CHN1, KCTD5, RBM47, PPL, HERC6, TPD52L1, DSP, NXN, YME1L1, TRIB2,
SC5D, ARPP19, USP18, KLHL24, TBX3, ATP6V1E1, WASL, IRF9, KLHDC10, DDIT3, H2AC8, MS4A3, TGFBI, FRMD4B, FTH1, FOXF1, CD69, HIVEP1, JAG1, ZEB1, S100A8, DUSP14, DOCK4, OLFML2A, ACOT13,
BASP1, ALOX5, MAPK1, SHTN1, ADAM9, ABCA2, DYNLT1, IL1RN, MEIS2, MGRN1, PHACTR2, TULP4, YAP1, CCNG2, ZSWIM8, APOC1, NVL, KLK3, PLAAT3, EIF5A, KLK2, PLS1, NOTCH1, TTN, EFNB2,
GLO1, RIT1, IVNS1ABP, MYO10, NPY, BTN3A1, SERPINB8, IL1B, MBNL2, NAV2, UBE2L6, PBXIP1, N4BP1, CP, AVPI1, ARHGEF12, PRG2, PDLIM1, GPX1, ISG15, LAMP2, PIEZO2, TLK2, RXRA, TDP2,
PILRB, LGALS8, HLA-DQA1, SVIL, LRRC1, FOXF2, COG7, GPR65, ITGB1, SCGB1A1, FNDC3B, MINK1, RNF44, ENPP2, TXLNA, EFNA1, CACNA1A, PCK1, SNAI2, RPS6KA5, ARPP21, RELB, HOXA10, IFIT1, REXO2,
EIF2AK3, PPP1R15A, TGFB1, TNIK, FKBP1A, KRT5, ID3, IFI44, MBL2, CLEC3B, RHOBTB3, ARID4B, DYNLL1, DPP4, PXDC1, KAT2B, KRT17, UPF2, SPARCL1, CPM, VAMP8, BAZ2B, ATF7IP, ZZEF1

Decreased expression (249):
HOXC6, SSBP2, CXCL12, TFF1, ADO, EGR2, MFAP5, SFRP1, DLK1, MAGEA3, TXNDC9, C7, MAGEA12, MYBL2, XPO7, CREB3L1, GAS1, DPYD, UGT2B28, FABP7, ARID4A, BHLHE41, CPVL, OXTR, PEG3,
LMO2, GSTM3, SPINK1, ETFB, ESR1, DKK1, TFF3, CHGB, PAFAH1B3, SORL1, CADPS2, CEACAM5, EIF4EBP1, SRPX, HSD17B2, CLEC11A, SCG5, CD200, NELL2, MDFIC, NLGN4X, LIG1, ALDOA, CDCA4, ALDH1A2,
CTSZ, GPC3, SCGB2A2, POLR2I, HS2ST1, PTDSS1, INSR, UQCRC1, ITGBL1, DHRS2, UBE2E3, TWF2, ASF1B, ILK, ASRGL1, ZMAT3, ADRA2A, RUVBL1, SRPX2, NUDT9, LRRN3, BIRC5, LASP1, EEF1A2, CLDN8,
CCNA2, LSM5, FKBP5, PODXL, PCSK1N, CLTB, KCNJ16, DIRAS3, E2F2, EIF3K, PDGFRA, EHHADH, GOLM1, COL14A1, IFRD2, IER2, GOLGA8A, LOXL1, CEP15, CIRBP, ADAT1, MMP3, BRCA1, NUDT21, TFF2,
PUF60, ZFPM2, RPS6KA1, CDH2, ASH2L, ACAA2, RIMBP2, ALCAM, ALB, CEBPA, PADI2, DDB2, EGR3, PDGFRL, KARS1, DOK5, RNASEH2A, MAL, NOVA1, PFKL, COQ8A, ANP32B, TMT1A, COL10A1, GLDC,
FBLN5, U2AF1, POSTN, PRMT2, MMP1, MBD2, MB, ERAP2, RXYLT1, ALDH1A1, DCPS, RPS4Y1, FBL, ADGRE5, TIMM9, CCN2, SEC61A1, THYN1, ACTA2, B3GNT1, NTRK2, PLIN3, MYH11, DACT1, COL1A2,
CTSE, CRK, NSG1, ANXA5, MKNK2, RCAN1, TYRP1, NFASC, HOXB7, AK4, LAMA2, AHCY, STMN2, AMPH, EPRS1, MAGEA1, NAP1L3, PSMB3, OLFML3, HARS1, RFC2, CSPG5, F2R, ICAM3, PNMA1,
IL17RB, LMNB1, FAR2, KCNE4, HMGCS2, SELL, GSTM5, PRKD3, CXCL14, ADGRE1, ARL14, GMDS, SRC, IMPDH2, HOMER1, JAM2, TBC1D1, DNTT, NUDT11, HS3ST1, AATF, ASCL1, PSMC3, FPGS, MT1HL1,
GSTP1, PTGIS, DMD, COLEC11, SORBS3, RBM3, TWSG1, EPS8L3, GABRP, FBP1, PLAT, SLIT2, SLC35G2, NPHS2, GALNT6, STS, JPT1, MT1H, TSPYL5, THBS2, PLLP, ELK3, GUCY2C, PTPRN2, GATD3,
IMPA2, ITM2A, SMAGP, LEFTY1, PXMP2, CYRIA, DALRD3, MAP2K6, KLF2, PTPN2, PLEKHJ1, RGS10, RPL36AL, RAB15, LAMP5, GBP2, AFP, CRIP1, ICMT, IRX5, GINS2, RASA4, TLCD3A, MUC5AC
